Organism: Homo sapiens
Source: CM4AI KOLF21J CRISPRi Gene Perturbation Atlas, Harmonizome

Up-regulated genes (202):
AKR1B10, ALG1L2, ANGPTL5, ANKRD20A1, ANKRD30A, ANKRD30B, APOF, AQP10, AQP6, AQP9, ASIC2, ATE1, BAK1, BCL2L11, BHLHE40, C1orf141, C22orf42, C5AR2, C5orf52, CACNG3, CCDC190, CCDC197, CD14, CD209, CDHR5,
CHIT1, CIMIP2B, CIMIP4, CLDN9, CLEC12A, CLEC2B, CNGB1, COX11, CPN2, CRADD, CTSE, CYP1A1, CYP1A2, CYP26C1, CYP2D6, CYP4F12, CYTH4, DMRTA2, DNMT3L, DSG1, DUXB, ENTREP3, EPGN, EPPIN, ERICH4,
EXOC3L4, F2, FAM222B, FCER2, FMO3, FNDC8, FOXA1, FUT1, FYTTD1, GABRA3, GABRR1, GAGE10, GALR2, GATA6, GCGR, GJB2, GJC2, GNA15, GPN1, GRIA2, GRID1, GRK7, GRP, HAPLN2, HNF1A,
IFI44L, IFNE, IHH, ITGB6, KCNA5, KCNC2, KCNIP3, KCNK16, KDELR3, KMT2C, LAMB3, LLGL1, LOC124903372, LOC124906010, LRIT3, LRRC15, LTB, MAGEA11, MAGEB17, MGAT4D, MMP13, MMRN2, MOSPD2, MRGPRX3, MS4A15,
MS4A2, MSLN, MTSS1, MYLK2, MYO1A, MYOM3, NCOA4, NCR3, NEUROD2, NID1, NOTCH2NLB, NOVA1, NPPC, NR0B1, NTM, ODF4, OLFML1, OR13A1, OR1F1, OR2I1, OR5P3, OR6B1, OSR2, OXGR1, PAX3,
PCBP1, PCDHB8, PCDHGB3, PIM3, PMCH, PNOC, POU2AF2, PPEF2, PRODH2, PRSS38, PRXL2B, PTGS2, PTPRU, PTS, QNG1, RASAL3, RGL4, RGS9BP, RLBP1, RNF113B, RNF223, RSPO1, SAMSN1, SASH3, SELE,
SELL, SIM2, SLC22A10, SLC22A11, SLC22A7, SLC23A3, SLC35F5, SOX1, SPACA6, SPATA3, SPATA6L, SPDYE9, SPHK1, SPICE1, SRMS, SSTR5, ST8SIA4, STAP1, STARD6, STYXL2, SYTL4, TAF1C, TBXT, TENT5C, TINF2,
TLR7, TMEM184A, TMEM213, TMEM52B, TMPRSS13, TOMM34, TPRX1, TRIM31, TUBA4A, TXNIP, TYROBP, UBL3, UMOD, UNKL, VNN2, WEE2, WRAP73, ZAR1L, ZCCHC12, ZG16, ZG16B, ZIC4, ZNF132, ZNF638, ZNF831,
ZNF835, ZSCAN4

Silenced gene: ZFP69B
